Organism: Homo sapiens
Source: Enrichr library LINCS L1000 Chem Pert
Set type: genes differentially expressed after treatment with a drug or compound
Resource: https://clue.io/

Up-regulated or higher (54):
ABHD6, ANXA10, BAG3, BCL6, BGN, CACYBP, CLU, COL5A2, COL9A3, CPA3, CTSE, CX3CR1, CXCL8, DNAJA1, DNAJB1, FGFR3, GJA1, GRB10, HLA-DQA1, HOPX, HSP90AB1, HSPA1A, HSPA5, HSPA6, HSPA8,
HSPB1, HSPH1, IL1RN, KRT13, KRT19, KRT7, MAPT, MMP12, MSLN, NEBL, NPDC1, NR2F6, P4HA2, PODXL, PPP1R3C, RGCC, RGS5, SEL1L3, SLPI, SPINK1, SPR, STIP1, SYT1, TACSTD2, TCN1,
TGM2, TMEM97, TSPAN13, VWF

Down-regulated or lower (62):
DDIT4 TNFAIP3 CXCL12 KCTD12 MAN1A1 WEE1 VCAN IER3 MCL1 TUSC3 H1-0 PEG10 CCN1 SCNN1A GOLM1 PHLDA2 NFKBIA THBS1 TXNIP LTF RGS1 MT1G RAB38 APOD NFIL3
CELF2 SLC26A3 AOX1 EGR1 ZBTB18 APOC1 SINHCAF F3 EXOSC4 DUSP4 CPM AP1S2 RRAS2 HSD11B2 APPL2 MYC S100A9 TLE1 HBD MT2A TSPAN7 CHST2 SERPINF1 NR4A2 EGR3
GLS CNN3 ADRB2 CA1 PHLDA1 DUSP6 CCL5 HES1 TMX4 TIPARP CCN2 ADH1B

Gene set: LJP006 MCF10A 3H-geldanamycin-0.04
